Organism: Homo sapiens
Source: Harmonizome dataset Tahoe Therapeutics Tahoe 100M Perturbation Atlas
Set type: drug perturbation
Association: gene-drug perturbation associations by differential expression of gene following drug perturbation
Measurement: gene expression by RNA-seq

Increased expression (100):
SERPINE1, AKAP12, TF, ERRFI1, SPTBN1, FN1, DSPP, APOB, DCBLD2, FNDC3B, MYH9, EHBP1, ITGA2, GPAM, RNF213, HNRNPA1, STAT1, ARHGAP9, PEG3, PLOD2, APLP2, VCL, MAP4K4, VEGFA, TRIM26,
KDM3A, KRT18, MAML2, TNS1, FRMD5, PTTG1IP, EIF2AK2, ACSL3, SORL1, SMAD3, NKD1, SLC6A14, ABTB3, ASPH, HNRNPU, SAMD4A, ATXN1, PAWR, CFB, NFE2L1, EXT1, FAT1, RIGI, NPAS2, FMNL2,
DOCK4, SLC38A2, EML4, TM4SF1, PPP1R15A, TGFBI, BHLHE40, PITPNC1, HIVEP2, MRTFA, PLEC, CEP250, CANX, CCL20, TPT1, NPM1, RNASET2, GPC6, PTPRF, ITGAV, ABCA1, EIF4B, KDM7A, IGF1R, ELL2,
PARP14, LYZ, CRLS1, CDPF1, YME1L1, PTMA, COL27A1, AFDN, FLNB, APP, DDIT4, CALR, LCOR, SP100, IL4R, MCL1, PLAC8, HSPA5, RAI14, AGAP1, ACSL4, HSP90AB1, CYTH1, PRAG1, OS9

Decreased expression (100):
IGF2, SERPINA1, GAPDH, TIMP1, RPS6, FTL, FBF1, LOC112694756, RPLP1, NDRG1, ERO1A, RPS8, HSP90B1, RPL34, GOLGA4, MT2A, POTEF, C3, RPS5, APOA2, HMGA1, ITPR2, RPL28, RPL5, CYB5R3,
PNISR, PDIA3, RPS14, WWC2, FTH1, AHSG, RPLP0, POLR2A, CEMIP2, EIF5B, UBE2D2, MARCKS, GNAS, RPS21, CST3, LUC7L3, RAB7A, ZNF207, RPS16, APOA1, RPL27, KTN1, FCHSD2, ZFP36, RPS19,
DLG1, ANKHD1, RPL9, RPS13, MBD5, CDK6, TMEM123, PUM2, LMAN1, QKI, ITFG1, TMOD3, RPS2, WDR45B, P4HB, RPL30, SAMD8, RBM25, PHLDA1, LITAF, BCLAF1, ARID5B, ZNF644, UBE2H, NFE2L2,
PDE8A, MBNL2, FGG, RERE, SMAP1, PIK3C2A, MAP1LC3B, KMT2E, RACK1, RPS20, TBC1D8, METTL9, PSMA7, WASF2, OGA, VDAC1, ZNF292, USP9X, PFN1, TMBIM6, EPC1, PLEKHA5, ATXN2L, EGR1, ZNF451

Gene list: Crizotinib (hydrochloride)_HepG2/C3A
Crizotinib (hydrochloride) perturbation in HepG2/C3A cell line (Tahoe Therapeutics)
